Organism: Rattus norvegicus
Source: Enrichr library Drug Perturbations from GEO
Set type: genes differentially expressed after treatment with a drug or compound
Resource: http://www.ncbi.nlm.nih.gov/geo/

Up-regulated or higher (301):
Sptan1, Rplp0, Tubb6, Eci1, Cnn3, Cltc, Rps14, Cfh, Rps2, Zwint, Hspb8, Actr2, Tnfrsf12a, Dsg2, Rps11, Vdac2, Plpp2, Tm4sf4, Ifrd1, Vim, Ybx1, Phlda3, Itih3, Fam120a, Rpl41,
Acss2, Rps12, Fkbp11, Rplp1, Hspa5, Hspd1, Eno1, Tubb2a, Pcbp1, Pcsk9, Ephx1, Ap2m1, Ugt2b, Ccl9, Cavin3, Orm1, Igfbp2, Sorbs2, H2az1, Lyz2, F5, Myh9, HBA1, Rpl19, Rps9,
C9, Idi1, Rpl9, Ppia, Gstm4, Cdh2, Rps7, C4bpa, Stra6l, Reep5, Cfl1, Stmn1, Tax1bp1, mt-Co2, Rhob, Shfl, Ifitm3, Eef1a1l2, Gstm3, Hmgcs1, Higd1a, LOC100912446, Rpl13a, Sri, Tnfrsf1a,
Lbp, Npm1, Arpc1b, Tpm4, Ghitm, LOC100360491, Apoa1, Tpi1, Akr7a3, Rpl37, Rps23, Gda, Hspa8, Kng2, Rack1, Rpl18a, Eef1b2, Atp6v1d, Set, Hmox1, Wdr1, Tubb5, Rps20, Ftl1, Hmgn1,
Rpl12, Anp32b, Entpd5, Hnrnpk, Hsp90ab1, Dhcr7, Ccng1, Slc38a4, Steap4, Glrx3, Fgl1, Phyh, Eif5a, Rps19, Fau, Tagln2, Psmb4, Gpnmb, Ctsb, Hnrnpab, Aldh1a1, Atf4, LOC100363838, Fus, Rpl3,
Srsf2, Pabpc1, Eif4a1, Tmsb4x, Itgb1, Ugt1a7c, Comt, Rpl10a, Sdcbp, Pdcd5, Stat3, Psmc2, Ctsl, Cyp2c22, Hbb-b1, Ptma, Fdps, Sat1, Hmgn2, Ugt2b1, Lsr, Hmgb1-ps33, Cdkn1a, Rps16, Rps3a,
Ces2c, Hnrnpu, Rpl6, Ubd, LOC100361467, Rpl31, Rpl17, Hamp, Rps18, Krt18, Calm1, Dap, Actg1, F11r, Rpl27a, Actn4, Cyp1a1, Mbd2, Bola2, Ccnd1, Gstm1, Ctnna1, Fgg, Hpx, Rps17,
Rpl5, Serpina3n, Abcb4, Mvp, Msmo1, Mvd, Slc27a5, Rbm3, Myl6, Sqle, Slc20a1, Tprg1l, Myl12a, Cyp2c12, Gss, C5, Rpsa, Rps5, Kpna2, Sephs2, Serpina1, Myadm, Actb, Nme2, Prdx6,
Ywhag, Hsp90b1, Jun, Eef1a1, Ywhah, Tcp1, Tars1, Neurl3, Bnip3, Morf4l2, Sult1b1, Gnai2, Ninj1, Hsp90aa1, Rps27a, Abcb1b, Rpl23, Dynll1, Rps6, Rps8, A2m, Txn1, Eif6, Serbp1, Hba-a3,
Sdc4, Abcc3, Plin3, Fat1, Minpp1, Pfn1, Nucleolin, Odc1, S100a10, Rbbp7, Tfg, Cp, Rpl4, Alcam, Rpl15, Ets2, Ca8, Rrbp1, Wfdc21, Tat, LOC100360828, Lgals3, Slc3a2, Ech1, Eif2s2,
Ctsd, Ywhae, Srxn1, Rpl11, Arg1, Ppp2ca, Aldoa, S100a11, Krt8, Igfbp1, Erg28, Itih4, Hbbl1, Ifi30, Rpl22, Rps4x, Btg2, Rpl23a, Rpl7a, Pgam1, Gapdh, Fga, Insig1, Cd99, Ran,
Ebp, Rpl18, Tuba1c, Hp, Dhcr24, Rps15, Acat2, Ltbr, Cct3, Cd63, Sv2b, Rpl32, Arpc5, Tubb4b, Tmsb10, Sdc1, Rpl26, Cdh1, Cd151, Asl, Clu, Hmgcr, Ifi27l2a, Cyp51, Ywhaz,
Lcn2

Down-regulated or lower (299):
C8g, Cyp2e1, Mgst2, Apoh, Rup2, Plg, Afm, Bckdhb, F12, Xdh, Pebp1, Hagh, Cyb5r3, Fah, Mtarc2, Pon3, Obp3, Rgn, Apmap, Ndufa1, Gbe1, Nr1h4, Cd302, Gstt3, Atp5mf,
Clpx, Cyp2c11, Hgd, Pon1, Ces1d, Mgst1, Vkorc1, Bdh1, Cd14, Kyat3, Prkab1, Gstm7, Slc37a4, Ndrg2, Akr1c3l1, Eci3, Sar1b, Aadac, Aldh7a1, Gsta5, Aldob, Dcaf11, Serpina3l, Cyp8b1, Qdpr,
Agmo, Mdh1, Hsd17b11, Tmem59, Ghr, Sord, Tst, Baat, Bhmt2, Gulo, Sdhb, Serpina3c, C8b, Sema4g, Prodh2, Ndufa11, Igf1, Ang, Mbl2, Ndufb6, Cyp2a2, Otc, Slc10a1, Spp2, Mtarc1,
Ttc36, Colec11, Atp5pb, Acsm1, Mims2, Ca3, Echs1, Atp5mg, Acox1, HIST1H2BH, Apoc1, Alad, Atp5mc1, Decr2, Cers2, Lcat, Aldh1l1, Cbs, Apoa2, Igfbp3, Cyp2d1, Fabp7, Sult1c3, Akr1c1, Cyp27a1,
Agt, Ppp1r3c, Chchd10, Cyp3a2, Gstk1, Cxcl12, Hrg, Clec4f, Nxpe4, Apon, Sez6, Dcxr, Paqr9, Aass, Adhfe1, Rida, Serpina6, Smim14, Aadat, Hacl1, Oat, Cfhr2l1, Tmem205, Gstp3, Pklr,
Gstz1, Hebp1, Scp2, Cideb, Ahcy, Sult1c2, Hsd17b10, Akr1c12, Kmo, Dpys, Gjb1, Alas1, Hao1, Ass1, Gls2, Hpd, Mug1, Sqor, Hhex, Ctsc, Dhrs3, Upb1, Sdha, Angptl3, Atp5f1a,
Aldh2, Serpina3m, Gsto1, Slc17a2, Adtrp, Uqcrq, LOC680367, A1I3, Mup4l1, Pecr, Ctsh, Adra1b, Cyp2c23, Glrx5, Maob, Gamt, Tmem176a, Dgat2, Itm2b, Grhpr, Tdo2, Abcc6, Rdh7, Coq8a, Fads2,
Itih1, Ddt, Mgst3, Cyp2d2, Bbox1, Ces1f, Fabp1, Fmo1, Sult1e1, Hsd11b1, Ces1c, Bhmt, Dnase1l3, Cyp2b2, Gck, Cyp4f4, G0s2, Slc22a8, Cdo1, LOC501038, Insig2, Apoc3, Ambp, Ttr, LOC259245,
Prdx4, Ecm1, Sdc2, Aldh9a1, Klkb1, Cyp4f1, Avpr1a, Dpt, Cyp2b3, Amy2a3, Ethe1, Sds, Apoc2, Hmgcs2, Serpina4, Xpnpep2, Angptl4, Cisd1, Bphl, Thrsp, Cyb5a, Srd5a1, Rnase4, Nnt, Gabarapl2,
Pfkfb1, Adh1c, Fbp1, Spink1, Hadh, Rup2l1, Aspg, Cyp2d3, Mccc2, G6pc1, Pygl, Etfb, Cd164, Pah, Hibadh, Csad, Ftcd, Tecr, Col3a1, Cpq, Retsat, Slc13a4, Aldh1l2, Cd81, Stac3,
Coxfa4, Pdhb, Dhtkd1, Apcs, Hsd3b5, Kynu, Tmbim6, Slc22a30, Igfals, Gckr, Scd, Hsd17b6, Gpx1, Acsl1, Azgp1, Nit2, Aldh4a1, Sod1, Acox2, Fmo3, Cyp2t1, Ppa1, Cyp2c13, Pxmp2, Akr7a2,
Ehhadh, Amacr, Aqp9, Depp1, Cyp3a23-3a1, Ivd, Hal, Slc19a2, Lonp2, Rarres1, Apoa4, Hao2, Gatd3a, Dhrs7, Cyp1a2, Cat, Cpb2, Bst2, Tmem140, Lipc, Khk, Cyp3a18, Proc, Gnmt

Gene list: 1-Naphthyl isothiocyanate 11080 rat GSE5509 sample 3568
Study: GSE5509
